Organism: Homo sapiens
Source: PTMsigDB
Category: sites that change under a treatment, curated by PhosphoSitePlus

Proteins with sites that go up (5):
- AKT1 (AKT serine/threonine kinase 1): S473 up; PMID 15007386, 17156394
- KIT (KIT proto-oncogene, receptor tyrosine kinase): Y721 up; S746 up; PMID 12907613, 15007386, 7539802, 17156394
- MAPK1 (mitogen-activated protein kinase 1): T185 up; Y187 up; PMID 15007386, 17156394
- MAPK3 (mitogen-activated protein kinase 3): T202 up; Y204 up; PMID 15007386, 17156394
- MITF (melanocyte inducing transcription factor): S73 up; S409 up; PMID 9440696, 21887372, 10673502

Signature: SCF
